BAZ2-ICR
Homo sapiens, Enrichr library LINCS L1000 Chem Pert Consensus Sigs

Set type: genes differentially expressed after treatment with a drug or compound
Resource: https://maayanlab.cloud/sigcom-lincs/#/Download

Up-regulated or higher (244):
ABCC4, ABCG2, ABHD6, ACAA1, ACAD8, ACOX2, ACTN1, ADD3, AHCY, AIFM1, AKAP7, AKIRIN1, ALAD, ALDH5A1, ALDH8A1, AMACR, AOC1, ARHGEF17, ARL6IP1, ASRGL1, ATP1A1, ATP2B4, ATP6V0E1, B4GALT6, BBOX1,
BSG, BSPRY, CADM1, CALB1, CASP2, CCKBR, CD81, CDH1, CDH2, CDS1, CELSR2, CERS6, CES2, CGA, CHCHD7, CKB, CLDN10, CLDN7, CLEC11A, CLNS1A, COCH, COG7, COL1A2, CRYL1, CTNNB1,
CTSW, CYP4A11, DHFR, DIRAS3, DKK1, DNAJA1, DNAJC9, DNM1L, DPYS, DSP, DUSP2, EFNB2, EHHADH, EIF3E, EIF5A, ENPEP, EPCAM, EPPK1, ERGIC3, EXPH5, EXT2, EYA2, F2R, FAM168A, FAM169A,
FAXDC2, FBN2, FBXL4, FBXO11, FGF9, FNBP1, FOS, FXYD2, GALNT11, GAS2L1, GBA3, GLO1, GMPR, GNAQ, GNPTAB, GPR137B, GPR88, GRAMD1C, HDHD3, HELLS, HNRNPL, HOMER3, HSP90B1, HSPA8, IARS2,
IFI6, IFITM1, IFRD2, IL17RB, IL6R, INPP5F, IQGAP2, ITM2A, IVNS1ABP, KCNJ16, LGALS2, LRRC15, LTA4H, LTBP1, LY6E, LYN, LYPD1, MAGT1, MAP9, MAPK14, MCM6, MEIS1, MFAP3L, MGAM, MICAL2,
MINDY1, MMP9, MPHOSPH8, MPO, MPZL2, MRPS16, MSL1, MSMO1, MTTP, NDP, NFE2, NID2, NKX2-2, NLRP2, NPIPB3, NPM1, NPR3, NRP2, NUTF2, OAT, OGDHL, PAH, PAK1, PBLD, PCK1,
PCP4, PCSK1N, PCYOX1, PDP1, PDZK1, PEBP1, PEG3, PENK, PFKP, PHIP, PIK3R1, PIPOX, PLOD2, PNMA2, PNN, POLR2J, POLR2J2, POLR2L, POSTN, PRKCQ, PRPF4, PSTPIP2, PTTG1IP, PUF60, QPRT,
RAB40B, RAMP1, RAP2A, RASA4, RASGRP1, RESF1, RHOC, RIC8A, RNF130, RNF170, RPS5, RUNDC3B, SERPINH1, SGK1, SH3YL1, SIRT3, SLC1A1, SLC22A5, SLC27A2, SLC37A4, SLC3A1, SLC47A1, SLC4A4, SORL1, SPARC,
SPIN1, SPINK2, SPINT2, STAT3, STK10, STOM, SULF1, SYNE1, TAL1, TARBP1, TARP, TBX2, TBXA2R, TCTA, TDP2, TERF2IP, TEX30, THAP12, TMEM38B, TNFRSF12A, TNNT1, TOP1, TOPORS, TOX, TP53,
TPM1, TRAPPC3, TRIM44, TUBA1A, UBE2G2, VANGL1, VNN1, VPS13A, WASF1, WT1, YPEL5, ZG16, ZNF136, ZNF274, ZNF331, ZNF426, ZNF430, ZNF665, ZNF91

Down-regulated or lower (247):
ABCA8, ACKR1, ACOT9, ACSL1, ACTG2, ADH1B, ADIPOQ, ADIRF, ADRA2A, AGA, AGR2, AGTR1, AIM2, AKAP12, AKR1B10, AKR1C1, AKR1C2, AKR1C3, ALDH3A1, ALOX5, ALOX5AP, ANK2, ANOS1, ANXA10, APOD,
AQP3, ARNT2, ASNS, ASPH, ATP1A2, BASP1, C1QB, C3, C4BPA, CASP10, CAV1, CCDC86, CCL19, CCL20, CCR2, CD163, CD36, CD38, CD40, CD55, CD93, CEACAM5, CEACAM6, CFD, CFH,
CHAC1, CHGB, CHRDL1, CIDEC, CKAP4, CLDN5, CLEC2B, CLGN, CNPY3, COG5, COL14A1, COPS7A, CSNK1A1, CSTA, CXCL1, CXCL14, CXCL2, CXCL5, CXCL8, CYP1B1, DCLK1, DCN, DDIT4, DEPP1, DPYSL2,
DPYSL3, DUOX2, EEF1A2, EFHD2, EHF, EMP1, EVI2A, FABP4, FAM13A, FASN, FBLN1, FOXO1, FRZB, G0S2, GABRP, GALC, GCNT3, GEM, GIMAP6, GNE, GNG11, GPNMB, GPRC5A, GPX2, GREM1,
HBB, HEY1, HK2, HLA-DMB, HNMT, ID1, IFI44, IFI44L, IGF1, IL13RA2, IL1R1, INSIG1, IRS1, ISG20, JCHAIN, KCNS3, KRT15, KRT17, KRT7, LAMA2, LAMA4, LAMC1, LMO3, LPAR6, LPL,
LY96, LYZ, MAGEA1, MAGEA12, MAGEA3, MAGEA6, MAL, MAOA, MARCKS, MCAM, MEST, MET, MFAP4, MGLL, MID1IP1, MMP10, MMP7, MOCOS, MT1M, MTUS1, MX1, MX2, MYH11, NAMPT, NAV3,
NEBL, NNMT, NOP2, NTRK2, NUPR1, PAN2, PCDH9, PCK2, PCSK1, PDGFRL, PHGDH, PIGB, PIP, PIR, PLA2G2A, PLAC8, PLBD1, PLEKHM1, PLIN1, PLIN2, PMAIP1, PMP22, POU2AF1, PPARG, PPL,
PSAT1, PSCA, RGCC, RGS16, RGS5, RHOBTB3, RND3, RPS6KA2, RTN1, S100A2, S100A8, S100A9, S100P, SASH1, SCGB1A1, SCGB2A2, SERPINA3, SERPINB2, SERPINB5, SERPINF1, SFN, SLC19A2, SLC30A1, SLC38A1, SLC39A6,
SLC39A8, SLCO4A1, SLPI, SPINK1, SPON2, SRGN, SRPX, SSPN, SSX1, STC1, SUB1, SUPV3L1, SVEP1, SYNM, TBC1D9, TCIM, TCN1, TF, TFF1, TFF3, TFPI2, TGFBI, TGFBR3, THBD, TIMP4,
TM4SF1, TMEM243, TMEM45A, TNFAIP6, TNFRSF17, TOX3, TPPP3, TRIB3, TRIM29, TSPAN8, TWIST1, TXNDC9, UAP1, UCP2, USP7, VEZF1, VSIG4, VWF, WIPI1, ZBTB16, ZEB1, ZHX2
